Gene list: LJP006 SKBR3 24H-PI-103-1.11
Species: Homo sapiens
Database: Enrichr library LINCS L1000 Chem Pert
Set type: genes differentially expressed after treatment with a drug or compound
Resource: https://clue.io/

Up-regulated or higher (91):
PHIP, GALNT7, TBC1D9, WWTR1, APOD, DCLK1, ZKSCAN1, SRGN, WDR45, CDH11, TRDV3, NBR1, FOXO3, TRIM2, CBR3, LXN, ZNF277, ELF3, LGALS8, SECISBP2L, SLC38A2, SWAP70, SYT1, CEMIP, IFITM1,
NOTCH2NLA, NEFL, RRAS2, KLHDC2, EDEM1, NEFH, CCNG2, NPIPB3, LITAF, MLPH, RTN2, TAOK3, IFI16, IDS, S100P, TRPM4, MAN2A1, SLC7A11, LAMP2, AGR2, ALCAM, IFIT3, KLHL24, NR4A2, ASMTL,
SCGB2A1, SNAP25, ATXN1, RGS10, IRS1, LGALS1, FXYD3, SIDT2, SAT1, ELAPOR1, NCK2, MARF1, TFPI2, BLVRB, EIF3D, CD55, TNFSF10, TUT7, HES1, PPM1A, CDKN1B, MGLL, TRD, MOAP1, CRYBG1,
MVP, GARRE1, IGBP1, TSC22D3, SPDEF, PHF20, BASP1, CTDSP2, SCGB2A2, DNAJC12, NR3C1, RPS6KA5, DAPK1, ERBB3, HBP1, GBP2

Down-regulated or lower (86):
- ABAT (4-aminobutyrate aminotransferase)
- ADM (adrenomedullin)
- AK4 (adenylate kinase 4)
- AKR1B10 (aldo-keto reductase family 1 member B10)
- ALDH1A1 (aldehyde dehydrogenase 1 family member A1)
- ANP32E (acidic nuclear phosphoprotein 32 family member E)
- AURKA (aurora kinase A)
- BIRC5 (baculoviral IAP repeat containing 5)
- BOP1 (BOP1 ribosomal biogenesis factor)
- CA2 (carbonic anhydrase 2)
- CALR (calreticulin)
- CCL2 (C-C motif chemokine ligand 2)
- CCNA2 (cyclin A2)
- CCNF (cyclin F)
- CD24 (CD24 molecule)
- CDC20 (cell division cycle 20)
- CDC25A (cell division cycle 25A)
- CDC7 (cell division cycle 7)
- CDCA8 (cell division cycle associated 8)
- CDK1 (cyclin dependent kinase 1)
- CDKN3 (cyclin dependent kinase inhibitor 3)
- CENPA (centromere protein A)
- CHORDC1 (cysteine and histidine rich domain containing 1)
- CKS2 (CDC28 protein kinase regulatory subunit 2)
- CLTB (clathrin light chain B)
- CTPS1 (CTP synthase 1)
- DCK (deoxycytidine kinase)
- EBP (EBP cholestenol delta-isomerase)
- EIF4E (eukaryotic translation initiation factor 4E)
- ESPL1 (extra spindle pole bodies like 1, separase)
- EZH2 (enhancer of zeste 2 polycomb repressive complex 2 subunit)
- FOXM1 (forkhead box M1)
- GAL (galanin and GMAP prepropeptide)
- GINS1 (GINS complex subunit 1)
- GPX3 (glutathione peroxidase 3)
- HACD2 (3-hydroxyacyl-CoA dehydratase 2)
- HACD3 (3-hydroxyacyl-CoA dehydratase 3)
- HIGD1A (HIG1 hypoxia inducible domain family member 1A)
- HNRNPAB (heterogeneous nuclear ribonucleoprotein A/B)
- HSPA1A (heat shock protein family A (Hsp70) member 1A)
- HSPH1 (heat shock protein family H (Hsp110) member 1)
- ICMT (isoprenylcysteine carboxyl methyltransferase)
- KIF18B (kinesin family member 18B)
- KRT5 (keratin 5)
- KRT6A (keratin 6A)
- KRT6B (keratin 6B)
- LAPTM4B (lysosomal protein transmembrane 4 beta)
- LBR (lamin B receptor)
- LGALS4 (galectin 4)
- LRRC59 (leucine rich repeat containing 59)
- MAL (mal, T cell differentiation protein (MAL blood group))
- MCM4 (minichromosome maintenance complex component 4)
- MELK (maternal embryonic leucine zipper kinase)
- MMP12 (matrix metallopeptidase 12)
- MYBL2 (MYB proto-oncogene like 2)
- MYCBP (MYC binding protein)
- NCAPG2 (non-SMC condensin II complex subunit G2)
- PA2G4 (proliferation-associated 2G4)
- PBK (PDZ binding kinase)
- PDE8B (phosphodiesterase 8B)
- PDIA4 (protein disulfide isomerase family A member 4)
- PLK1 (polo like kinase 1)
- PLOD2 (procollagen-lysine,2-oxoglutarate 5-dioxygenase 2)
- PNP (purine nucleoside phosphorylase)
- PPIC (peptidylprolyl isomerase C)
- PPP1R3C (protein phosphatase 1 regulatory subunit 3C)
- PRKAR2B (protein kinase cAMP-dependent type II regulatory subunit beta)
- PRKCA (protein kinase C alpha)
- RRM2 (ribonucleotide reductase regulatory subunit M2)
- S100A2 (S100 calcium binding protein A2)
- SERPINB5 (serpin family B member 5)
- SLC39A14 (solute carrier family 39 member 14)
- SLC7A5 (solute carrier family 7 member 5)
- SPINK1 (serine peptidase inhibitor Kazal type 1)
- STMN1 (stathmin 1)
- SUB1 (SUB1 regulator of transcription)
- TMEM176B (transmembrane protein 176B)
- TMEM45A (transmembrane protein 45A)
- TMEM97 (transmembrane protein 97)
- TMPO (thymopoietin)
- TRIP13 (thyroid hormone receptor interactor 13)
- TUBA4A (tubulin alpha 4a)
- TUBG1 (tubulin gamma 1)
- UBE2S (ubiquitin conjugating enzyme E2 S)
- YWHAE (tyrosine 3-monooxygenase/tryptophan 5-monooxygenase activation protein epsilon)
- ZWINT (ZW10 interacting kinetochore protein)
